Gene set: KLF3
Organism: Homo sapiens
Source: Harmonizome dataset CM4AI KOLF21J CRISPRi Gene Perturbation Atlas
Set type: gene perturbation
Association: gene-gene perturbation associations by differential expression of gene A following perturbation of gene B
Measurement: gene expression by RNA-seq
Kruppel-like factor 3 (basic).  (NCBI Entrez Gene Database, 51274)

Increased expression (244):
ANGPT4, CELF6, ANKRD22, IL22RA1, TSGA13, SLC35G6, TNNI2, TCHH, PEAR1, TMEM191B, CCL4, ASB17, KNG1, OR52H1, NTRK2, PIGZ, NDRG1, SBK3, COX4I2, HMGCLL1, SLFN11, ABCC9, INHBA, CEMP1, SCGN,
ASB12, SCNN1G, SSTR5, TAS2R19, MPL, PRDM12, BMP3, CLEC14A, GRP, SP6, SPACA1, THEMIS, HIC1, CHRNA10, NAA11, GNRH2, NUGGC, MYOM2, GIMAP8, ARSF, UNC45B, RFPL2, NRROS, SFTPD, F7,
F2, CCDC38, NWD1, DAAM2-AS1, ODAD1, GBP3, ST6GALNAC1, BNC1, RHCG, KRT81, FOXN4, APOBEC3A, MYZAP, ABCC11, TRIM31, GGTA1, FAM237B, ADAMTSL4-AS2, PPIAP39, H2BK1, LOC124902436, OR52P1, LY6L, SEPTIN12, CCDC197,
MPIG6B, CFAP141, CFAP157, CMKLR1, SPATA25, LY6H, OR2AT4, MSX1, CKM, SLC2A7, TNFRSF14, C4orf17, PCDHB10, PRB2, LIPJ, RLBP1, DPF3, NHLRC1, SH3TC2, CD70, ABCA9, NDP, GPR85, TIMD4, TARM1,
BARX2, CELA2A, GLIPR1L2, PRRT4, TBX3, SLC22A14, FGF9, GPER1, ACSBG2, MBOAT4, TPPP2, AMN, GNA15, SPEF1, F10, KCNA6, GBA3, CRHBP, NR5A1, SUN3, DAW1, WDFY4, NT5C1B, KMO, OTOP2,
DMTN, ZMYND10, PRR35, CST6, SLC31A2, KIAA1210, FAM209A, P2RY13, MUC13, ISL2, ISL1, RGCC, SMR3B, GABRR2, CPA3, PTPN20, BTNL8, HHATL, SPATA31E1, CPSF4L, HSPA1L, UTS2R, TTC16, TEX19, MEIG1,
GPR146, CFAP221, KCNA2, OTP, ALLC, DNAJB7, ZNF835, GPR179, MYOZ2, IL17B, LRRC24, LPA, GALNT5, ICAM4, CFI, CCDC83, WNK4, TRPM8, PF4V1, LOXHD1, TPSAB1, CYP4Z1, GLT6D1, RGS8, MAGEA9B,
POU3F2, APOL6, ABCA10, C5AR2, RHAG, MYADML2, INKA1, BHLHE41, MYL3, AGA-DT, VIM, MTRR, NAIF1, HELZ2, AIFM3, NUTM2G, LETM2, THBD, NCF2, FLNC, CNOT8, SCN5A, ZC3H15, S100A10, LMCD1,
ANKRD6, ACO2, ZNF345, PPIL3, ARSG, DUT, NKAIN3, RAB1A, DMGDH, LEAP2, CHP1, BICRAL, UBE2L5, ELP6, CFAP20DC, SGO2, ICE1, MT1G, MT1H, NGFR, SGK2, CLIC6, PLXNB1, EBF3, OTUD4,
RPL3L, DGCR8, RELL2, PGCKA1, FZD6, DCTN6, CCDC7, FBXO30, TEKT3, STK4, ZC3HC1, OS9, ZNF470, STOM, STAG3, XRCC4, PM20D2, RCAN1, TMEM70

Decreased expression (107):
ZNF492, LKAAEAR1, C2orf72, UNC93A, C11orf86, PIK3R6, PSORS1C1, ANKRD31, IFIH1, NPIPB15, PCDHGB7, TRPC7, BTBD19, ELF4, ECT2L, CSTL1, CIITA, SERF1A, CLIP4, ACTA1, RPS21-DT, MMD2, FGF7, RGS11, TMT1B,
AGAP2, ITPRID1, ADRA2B, ACP4, CSDC2, MZB1, SPDYE12, C17orf113, TMEM255A, KCTD21, FAM222A, SMIM38, OAZ3, C6orf163, LRRC4C, DNASE1L1, NPIPB11, SLC43A2, CPSF7, GAREM1, SAFB2, BRD3OS, DUOX1, CLC, DOK1,
UNC5CL, HNRNPA1L2, CDH15, IFI27L1, UNC79, DVL2, RBPJ, NUDT15, CAB39L, MLH3, CA4, CNOT7, ERG28, UROS, FBN3, LHFPL3, CELSR2, GNAI3, RARRES1, ACVR1C, FSCN3, MRTFB, APH1B, KLF3, PIK3IP1,
SUCLG2, LRRN4, ZNF57, TXNL1, MMP21, CCDC102A, SEC63, FCHSD2, RUVBL2, MSH4, MPZL2, MUSTN1, C4orf50, CD2BP2, PCGF6, TTC29, PDK2, CD164L2, SHC2, PRPF39, RAC3, SNRPN, MYO10, MICOS13, LPL,
ROBO3, RHD, SNTG2, PLEKHA4, EFHD1, DGKG, ZNF93
